Organism: Homo sapiens
Source: Enrichr library RNAseq Automatic GEO Signatures Human
Set type: genes differentially expressed between conditions of a GEO RNA-seq study

Up-regulated or higher (250):
GFPT1, ABHD10, SMIM14, SSR2, PSAT1, OSBPL8, PPDPFL, SGMS2, PSMD10, TUT7, SESN3, GCNT2, WDFY3, SLC39A13, SH3KBP1, NME3, ACY1, MIF4GD, SLC50A1, PTGES3, TYMP, HSP90AA1, POC1B, DFFA, VCL,
GSTCD, FAM8A1, MPV17, SMAP2, PHTF1, NUCKS1, P4HA1, ADAM10, CBX6, PPA2, TMX4, XIAP, CHPF, PPFIA4, PYCR3, SLC1A5, NREP, PCK2, IFNAR1, CNPY2, CYP11A1, ZNF76, UNC13A, METTL23, GPR108,
EEA1, SLC11A2, PRKAA2, MOCOS, CARM1, C1RL, NUCB2, PCYOX1L, CBS, VDR, LMLN, HFE, OGFRL1, ALKBH6, GMPPA, DSC2, RNF215, ACADSB, C6orf62, BLVRB, SLC41A2, WDR55, ASF1B, CYBRD1, DNHD1,
LMBRD2, SFN, EVI5L, PAFAH1B2, AC090094.1, TRAK2, TMT1A, MIS18BP1, PALM2AKAP2, EMP3, MMD, NMRAL1, LIN7C, FGF2, H2AJ, SRGN, PCOLCE2, MANBA, QPRT, ZNF395, PZP2P, THEM4, APC, ZBTB41, TASOR,
TLE6, SEC24D, EXTL3, TCAF1, AFG1L, PRNP, SWI5, RNF11, CDON, RAP2A, ROCK1, ANXA1, PLAUR, FBXO4, ARAP3, PIMREG, TBCE, MARCKS, UBE2D1, PPP1R12A, PDE3B, CC2D1B, PDE3A, TYW3, HDAC6,
HIPK1, FAM3A, TMEM141, UBE2M, TRIQK, LOXL2, GALK2, MICU2, GGT1, HYAL1, CCDC85B, GALE, P3H4, ALDH1L2, UACA, SGCE, MICA, OSMR, VEZT, MANF, ELL2, SIL1, HERC2P3, MAGI3, CTDSP2,
SPARCL1, CDKN2C, MINPP1, ALDOC, NRP1, BTN3A1, MPI, NLGN4X, APH1B, P2RX6, SLC10A3, SLC2A1, GK5, PLD1, ATP1B1, SUCLG2, LRRC45, RHPN1, UHMK1, FKBP10, WDR54, ME1, SLC1A1, RPL22L1, ZFP91,
NME1, REEP6, KPNA6, P3H1, MVB12A, GUSB, CTD-3074O7.11, MCU, PCYT1A, BNIP3, RIDA, ETFB, MAPK6, NDUFAF3, ITGA2, DIXDC1, NQO2, PGP, TBL1X, ACSS2, DRC4, MOSPD2, PYCR1, SNX13, AP1S3,
CA9, CCDC34, COASY, GPX8, DDX19B, BTN3A2, EIF4EBP2, SELENBP1, MCFD2, BCAP29, CEP290, TMED8, SLC25A24, ATP10D, FAM120B, TNS2, PLAGL1, TTLL3, DPY19L3, SLFN5, OPN3, KLHL8, NXPE3, XPNPEP3, KAZALD1,
CUL7, XPC, POMGNT1, HERC2P2, DDR2, KDELR3, CES2, LDHD, MTR, TTLL1, TRIM34, SCPEP1, ELOVL6, PTP4A3, TBC1D5, NALCN, HPD, TENT5C, PNP, PLOD2, HOXC4, EXOC6B, C6orf89, CYB5R1, AIMP2

Down-regulated or lower (250):
TJP1, MISP, FA2H, HEATR1, REPS2, ZNF512, MRPL32, TNFRSF21, MCAM, HKDC1, TM4SF1, TMOD3, KLHL36, JOSD1, LYPD3, RIF1, DDX6, STON2, KIF26A, RPUSD4, EMP2, ATG16L1, RP5-891H21.5, NDUFAF7, MOB3B,
LAMA1, NNMT, ANXA3, DUSP4, ANXA8, KLHL15, TNNC1, FHIP2A, JARID2, KRT80, RDH10, KIFAP3, MN1, ADGRA3, HIF1AN, NRG2, ADGRD1, GPCPD1, PGAP6, NUP133, PGM5, OLR1, FHL1, PRSS23, BMP6,
MFAP5, SIRT1, GPNMB, FHL2, SHANK3, CUL4A, NUAK1, GSDME, NPR3, GEMIN5, ABL2, IFT25, SDR16C5, IGFBP7, PAWR, PTPRJ, METRNL, GPRC5A, AMOTL2, THBS1, HBP1, CES3, RAD1, TNFAIP8, CHMP1B,
SMIM13, LMO7, MYLK3, NT5C2, PIGA, PFKFB2, BMP2, GDA, MCF2L, VWF, PPIL3, CSF1R, PRR5L, SYDE1, LY6D, ZBED1, MFHAS1, ADARB1, TES, SPR, TRIM29, RETREG3, VWA5A, RPP40, DNAJC15,
CYP24A1, RETREG1, LAMB3, FOLR1, SAV1, CRLF3, ZMIZ2, MFF, FSTL3, MGP, PAG1, OGA, LRRC42, NUBPL, PIAS4, TMEM52B, HNRNPA0, GPR176, LRRC8A, KRT13, SAMD4A, DMD, CTC-295J13.3, PRAG1, MET,
PDE2A, HDAC5, ARL6IP1, SYDE2, TOP1MT, SLC12A6, ACKR3, WNT7B, RTL10, CYRIB, MYPN, RIN2, SLC25A4, PSG4, TUBB2A, COQ8A, SMAD4, PIWIL3, SERTAD4, PIK3C2B, DDX47, EIF4A3, CRBN, WDR48, TIMM17A,
KCND3, SBNO1, GABARAPL1, PTEN, CDCA7L, ADGRG1, ANKRD33B, ALPP, ITPR1, RPIA, THSD4, ARHGAP32, UGCG, CCN5, SKP2, GLUL, FBXO21, SPOCK1, CSRP1, ACVR1B, S100P, GLCCI1, LIMA1, HECA, OLFM1,
RIMKLB, AGFG1, LATS2, AMOTL1, OSBP2, N4BP2, PCID2, DUSP9, PXYLP1, RRN3, USP36, NEDD4L, IL18, FGFR3, OTUD3, TXLNG, NUP160, CRNKL1, TINAGL1, PM20D2, SAFB2, ZBTB10, ATP6V0A2, ANO2, MRS2,
DPH3, SYCP2, CASP9, CHML, CREG2, GTPBP8, CLDN12, TNXB, CDC42SE2, CGA, TNFAIP1, FABP3, STK38L, ZMAT3, SLC2A3, SNX25, RNF144B, CRIP2, SCML2, UBE2Q2, MAFK, STAB1, FBXO32, FNDC3A, ITPRID2,
IFNGR1, SV2B, HPS5, RAPGEF2, PSEN1, SMYD5, USP48, DAPP1, HERPUD2, DAB2, TPP2, AJUBA, KLHL24, TGM1, CAV1, SPTLC2, TFRC, KRT17, NR4A3, FAM13B, C1orf198, PLXNA2, TGFBR3, ING4, MPP7

Gene set: Uridylation Tut4 Tut7 Marks GSE59626 1.1
Study: GSE59626
